CPC009 PC3 24H-BRD-K49094915-10.0
Homo sapiens, Enrichr library LINCS L1000 Chem Pert

Set type: genes differentially expressed after treatment with a drug or compound
Resource: https://clue.io/

Up-regulated or higher (44):
ADCY2, ADH5, APMAP, APOE, ASRGL1, BAP1, BTF3P11, C2CD5, CBLL1, CCL17, CDC14B, CDH3, CDHR1, CDKN2D, CEP76, COPS8, CPA4, CTRB2, CYP2W1, DCAF10, DRD2, DYNC2LI1, ENPP1, ERLIN1, FBXO9,
GRID2, GYS1, HLA-DRA, HSD17B11, HUS1, JUN, KIF2C, MACROH2A1, MAIP1, MAPKBP1, POLE2, PTK2B, RBM15B, SLC27A3, SNCA, TMEM230, UBQLN2, UNC93B1, ZNF148

Down-regulated or lower (8):
PHGDH, TOR1A, MELK, ZDHHC6, HSPH1, IGHM, CAPN3, CUL4B
